Organism: Homo sapiens
Source: Harmonizome dataset LINCS L1000 CMAP Signatures of Differentially Expressed Genes for Small Molecules
Set type: small molecule perturbation
Association: gene-small molecule associations by differential expression of gene following small molecule perturbation
Measurement: gene expression by L1000 assay

Increased expression (34):
EPHX1 CITED2 WASF1 SLC38A2 PLA2G4A SCGB1D2 PIK3CA TFRC FOLR1 PLEKHO1 ORC1 PRUNE2 ALDH6A1 FABP4 DNAJA3 ATF3 MEST PEG10 CHI3L1 RGCC ZMAT3 TIPARP RBP1 ARG2 CA2
RPS6KA2 CXCR4 H2BC5 SFRP4 H2AZ2 EEF1A2 SLC6A8 PSPH TFPI

Decreased expression (31):
CDC45, CDH2, CEACAM6, CXCL1, CXCL8, DKK1, FABP5, HSPA8, HSPH1, IGFBP7, INHBA, ITPR3, JADE2, KLF2, KRT5, KRT6B, LAMC2, LEF1, MOK, PI3, PTBP3, PTX3, RPS11, S100A10, S100A2,
SFN, STX1A, TNFAIP2, TPM1, TSPAN8, UAP1

Set: BRD-A12409803_-666_A375_24.0_h_40.0_um
